Set: Rifabutin
Species: Homo sapiens
Database: Enrichr library LINCS L1000 Chem Pert Consensus Sigs
Set type: genes differentially expressed after treatment with a drug or compound
Resource: https://maayanlab.cloud/sigcom-lincs/#/Download

Up-regulated or higher (244):
ABCB6 ABCC4 ACO2 ADI1 AKR1C1 AKR1C2 AKR1C3 AKR7A2 ALDH2 ALOX5 AMIGO2 ANXA13 APOBEC3B ARNT2 ATP2A3 ATXN1 BAD BANK1 BCAS3 BCR CAPG CBX6 CCR7 CD19 CDA
CDC20 CDH16 CDK2AP1 CENPM CENPU CIT CKB CLGN CNPY3 COL4A5 COL4A6 COMT CPSF1 CRISP3 CRKL CRTC3 CRYL1 CTBP2 CTPS1 CTTN CUL4B CXCL9 DEAF1 DENND4B DGCR2
DGCR8 DNM2 E2F2 EFNB2 ELF4 ENO2 EPHA4 EPHB2 ESPL1 F13A1 FABP6 FAM13A FAM50A FASN FIS1 FKBP4 FLNA FOXJ1 FOXK2 FOXM1 FUCA1 FXYD2 FZD5 GALC GALE
GATA1 GDF15 GLG1 GNA11 GNG11 GTPBP1 GUCY1A1 HDDC2 HES1 HGS HIC2 HLTF HMGB2 HMGB3 HOXA10 HPN HUWE1 IFT122 IGLL1 IL1B INPPL1 INTS1 ITPKA KCNK3 KYNU
LDOC1 LEF1 LGALS2 LIF LIG1 LMNB2 LRBA LRIG1 MAGEA12 MAGEA3 MAGEA6 MALL MAN2A1 MBTPS1 MCM3 MCM5 MCM6 MDK MECP2 MICAL2 MID1IP1 MLPH MN1 MOK MPRIP
MPST MRPL12 MS4A3 MYH9 NACC2 NBL1 NCOR2 NF2 NFE2 NFIC NFKB2 NINL NPY NRGN NUMA1 NUSAP1 NVL OGFOD3 P4HB P4HTM PACSIN2 PARVB PDGFC PFKL PFKM
PFKP PFN2 PHGDH PHKA1 PI4KA PISD PKM PLAGL2 PLCXD1 PLEC PLOD2 PLXNB2 PLXND1 PMEPA1 PMM1 PPOX PPP3CA PRC1 PRUNE2 PTP4A3 PTPRF PXN RACGAP1 RALB RANBP1
RBCK1 RBM47 RBX1 RERE RIN2 RPL10 RPS4Y1 RRAGA RTL8C RXRA SDC4 SH3BGRL SH3TC1 SHC1 SI SLC25A1 SLC25A14 SLC2A1 SLC37A4 SLC39A4 SLC3A1 SLC6A8 SLC7A5 SLC7A7 SMAD1
SMARCA4 SMC1A SMTN SNAP25 SOCS1 SPATA20 SPINT2 SRC SREBF1 SSX1 STEAP3 STK39 SULT1C2 SUPT16H SVIL TBC1D16 TBC1D8 TBCD TBL1X TESK1 TGFB1 TGFBI THAP7 THOC5 TNFAIP8
TNFRSF21 TOR3A TPSAB1 TPSB2 TRIB2 TSC2 TSPYL5 TUG1 TULP4 TYMS UBE2C ULK1 UXS1 VEGFA YBX3 ZBED1 ZBTB16 ZMYND8 ZWINT

Down-regulated or lower (244):
A2M ABCA8 ABLIM1 ACTA2 ADD3 ADGRL2 ADH1B AHNAK AHR AKAP12 ALB ALCAM ANOS1 ANXA1 ANXA2 AOX1 AREG ARPC2 ASPN ASS1 ATF3 ATP1A2 AZIN1 BAALC BCAT1
BEX1 BIRC2 BMP7 C1R C7 CALCRL CCDC6 CCN1 CCNB1 CD36 CD52 CD53 CDH2 CDH5 CDO1 CEACAM7 CFH CFI CHI3L1 CLIC5 COL14A1 COL3A1 COL5A2 COX4I1 CRABP1
CRABP2 CSGALNACT2 CSRP2 CXADR CXCL12 CXCL14 CXCL2 CXCL3 CXCL5 CXCL6 CXCL8 CYB5R2 DAXX DCN DCPH1 DKK3 DLD DNAJB4 DNAJB9 DSP DUSP11 ECM2 EDNRB EIF5A ELOC
ELOVL2 EMP1 EMP2 ERLIN2 ESR1 F2RL1 FABP4 FABP5 FABP7 FBLN5 FGF1 FGF9 FKBP14 FMO2 FMO3 FNBP1L FZD3 GABRP GAL GAP43 GAS1 GJA1 GMFB GNAI1 GPM6B
HBB HEY1 HEY2 HIP1 HOPX HSD17B6 HSPA1A HSPB1 HTRA1 ID4 IFI27 IFITM1 IGF1 IGFBP4 ITGAE ITM2C JADE3 KLF6 KLK10 KRT14 KRT15 KRT17 KRT23 KRT5 LAMA2
LAMP3 LEPR LHFPL6 LPL LPXN LSM5 MAB21L1 MAB21L2 MATN2 MCL1 MDFIC MEOX2 MMP1 MMP10 MMP19 MMP3 MMP7 MPDZ MPPED2 MRC2 MREG MT1E MT1H MT1HL1 MT1X
MT2A MTUS1 MYL12B MYO1B NDRG2 NEBL NLGN4X NMRK1 NR2F1 OLFML1 OPHN1 P2RX5 PAK1 PAPSS2 PBK PCOLCE PDGFD PDGFRA PDZD2 PEG3 PELI1 PHLDA1 PI3 PJA2 PLAT
PLK2 PLPBP PLS3 PLSCR4 PNMA8A PODXL POSTN PPA1 PRR5L PTGS2 PTN PTPRZ1 RAB11FIP1 RAB29 RAP1B RAPGEF5 RARRES1 RARRES2 RBP1 RELN RGCC RGS2 RND3 RPRD1A RTN2
S100A10 S100A2 S100A8 SAP18 SCAMP1 SCD5 SCGB1D2 SCGB2A1 SCGB2A2 SELENOP SERPINA3 SERPINA5 SERPINB1 SERPING1 SFRP4 SGK1 SLC39A8 SLPI SPARC SPARCL1 SRGN STK10 STMN2 SWAP70 SYBU
TAC1 TACSTD2 TAGLN TFPI THBS1 THBS2 TIMP3 TMEM176A TMEM176B TMT1A TNNT1 TRIM22 TRIM36 TUBB2A TUBB2B TXN USP7 VEGFD WIF1
